# Nimesulide_NCI-H23

Organism: Homo sapiens
Source: Harmonizome dataset Tahoe Therapeutics Tahoe 100M Perturbation Atlas
Set type: drug perturbation
Association: gene-drug perturbation associations by differential expression of gene following drug perturbation
Measurement: gene expression by RNA-seq

Nimesulide perturbation in NCI-H23 cell line (Tahoe Therapeutics)

Increased expression (100):
- GAPDH (glyceraldehyde-3-phosphate dehydrogenase)
- VIM (vimentin)
- THSD4 (thrombospondin type 1 domain containing 4)
- AKAP12 (A-kinase anchoring protein 12)
- HSPA5 (heat shock protein family A (Hsp70) member 5)
- OSMR (oncostatin M receptor)
- PPIA (peptidylprolyl isomerase A)
- TMSB10 (thymosin beta 10)
- HMGA2 (high mobility group AT-hook 2)
- TAS2R14 (taste 2 receptor member 14)
- IMMP2L (inner mitochondrial membrane peptidase subunit 2)
- KCNMA1 (potassium calcium-activated channel subfamily M alpha 1)
- ITPR2 (inositol 1,4,5-trisphosphate receptor type 2)
- NCOA7 (nuclear receptor coactivator 7)
- H1-0 (H1.0 linker histone)
- RAD51B (RAD51 paralog B)
- SMAD3 (SMAD family member 3)
- TPT1 (tumor protein, translationally-controlled 1)
- RPL35A (ribosomal protein L35a)
- FTH1 (ferritin heavy chain 1)
- GNB1 (G protein subunit beta 1)
- AHNAK (AHNAK nucleoprotein)
- AFF3 (ALF transcription elongation factor 3)
- RPL13A (ribosomal protein L13a)
- ERO1A (endoplasmic reticulum oxidoreductase 1 alpha)
- EGFR (epidermal growth factor receptor)
- SEMA4B (semaphorin 4B)
- FMNL2 (formin like 2)
- EXOC4 (exocyst complex component 4)
- MTHFD1L (methylenetetrahydrofolate dehydrogenase (NADP+ dependent) 1 like)
- RPL34 (ribosomal protein L34)
- RPL8 (ribosomal protein L8)
- MAP4 (microtubule associated protein 4)
- TANC2 (tetratricopeptide repeat, ankyrin repeat and coiled-coil containing 2)
- PFN1 (profilin 1)
- IGF1R (insulin like growth factor 1 receptor)
- RPS8 (ribosomal protein S8)
- SUPT3H (SPT3 homolog, SAGA and STAGA complex component)
- RPL11 (ribosomal protein L11)
- RPS3 (ribosomal protein S3)
- DENND1A (DENN domain containing 1A)
- PTPRF (protein tyrosine phosphatase receptor type F)
- PTPRN2 (protein tyrosine phosphatase receptor type N2)
- SCD (stearoyl-CoA desaturase)
- ATG7 (autophagy related 7)
- PDE10A (phosphodiesterase 10A)
- NTSR1 (neurotensin receptor 1)
- RPS14 (ribosomal protein S14)
- GNAS (GNAS complex locus)
- SHANK2 (SH3 and multiple ankyrin repeat domains 2)
- VCL (vinculin)
- KIAA1328 (KIAA1328)
- EIF4H (eukaryotic translation initiation factor 4H)
- RPS4X (ribosomal protein S4 X-linked)
- RPL35 (ribosomal protein L35)
- RERE (arginine-glutamic acid dipeptide repeats)
- SFTPA2 (surfactant protein A2)
- LOXL2 (lysyl oxidase like 2)
- RNF213 (ring finger protein 213)
- SRRM2 (serine/arginine repetitive matrix 2)
- ATXN1 (ataxin 1)
- HSP90B1 (heat shock protein 90 beta family member 1)
- PGK1 (phosphoglycerate kinase 1)
- BASP1 (brain abundant membrane attached signal protein 1)
- TMEM131 (transmembrane protein 131)
- PITPNC1 (phosphatidylinositol transfer protein cytoplasmic 1)
- EPAS1 (endothelial PAS domain protein 1)
- BRAF (B-Raf proto-oncogene, serine/threonine kinase)
- EIF4B (eukaryotic translation initiation factor 4B)
- COPA (coat protein complex I subunit alpha)
- UBAP2L (ubiquitin associated protein 2 like)
- RYR3 (ryanodine receptor 3)
- RPL37A (ribosomal protein L37a)
- RPS27A (ribosomal protein S27a)
- CMSS1 (cms1 ribosomal small subunit homolog)
- CSGALNACT1 (chondroitin sulfate N-acetylgalactosaminyltransferase 1)
- FNBP4 (formin binding protein 4)
- TUBB (tubulin beta class I)
- PHLDA1 (pleckstrin homology like domain family A member 1)
- MAP3K20 (mitogen-activated protein kinase kinase kinase 20)
- RPS20 (ribosomal protein S20)
- KPNB1 (karyopherin subunit beta 1)
- CLIC1 (CLIC family member 1)
- RPL32 (ribosomal protein L32)
- ANKRD11 (ankyrin repeat domain 11)
- TFPI (tissue factor pathway inhibitor)
- EXT1 (exostosin glycosyltransferase 1)
- MYL12A (myosin light chain 12A)
- KLF6 (KLF transcription factor 6)
- EGR1 (early growth response 1)
- ITSN1 (intersectin 1)
- MARS1 (methionyl-tRNA synthetase 1)
- PHF14 (PHD finger protein 14)
- ARB2A (ARB2 cotranscriptional regulator A)
- RPS21 (ribosomal protein S21)
- PHF21A (PHD finger protein 21A)
- PHLDB2 (pleckstrin homology like domain family B member 2)
- BICD1 (BICD cargo adaptor 1)
- FAM13A (family with sequence similarity 13 member A)
- RPS27 (ribosomal protein S27)

Decreased expression (100):
- TFPI2 (tissue factor pathway inhibitor 2)
- HSP90AB1 (heat shock protein 90 alpha family class B member 1)
- KTN1 (kinectin 1)
- SLC2A3 (solute carrier family 2 member 3)
- NIPBL (NIPBL cohesin loading factor)
- HNRNPA2B1 (heterogeneous nuclear ribonucleoprotein A2/B1)
- KPNA4 (karyopherin subunit alpha 4)
- TXNRD1 (thioredoxin reductase 1)
- WNK1 (WNK lysine deficient protein kinase 1)
- NPM1 (nucleophosmin 1)
- PABPC1 (poly(A) binding protein cytoplasmic 1)
- YBX3 (Y-box binding protein 3)
- RTN4 (reticulon 4)
- BRD2 (bromodomain containing 2)
- SYNE2 (spectrin repeat containing nuclear envelope protein 2)
- RPS2 (ribosomal protein S2)
- TOP2A (DNA topoisomerase II alpha)
- DNAJA1 (DnaJ heat shock protein family (Hsp40) member A1)
- KDM2A (lysine demethylase 2A)
- ACTR2 (actin related protein 2)
- XPO1 (exportin 1)
- EIF2AK2 (eukaryotic translation initiation factor 2 alpha kinase 2)
- STK4 (serine/threonine kinase 4)
- HNRNPU (heterogeneous nuclear ribonucleoprotein U)
- TPI1 (triosephosphate isomerase 1)
- ERRFI1 (ERBB receptor feedback inhibitor 1)
- PCBP2 (poly(rC) binding protein 2)
- CLTC (clathrin heavy chain)
- ELL2 (elongation factor for RNA polymerase II 2)
- PPME1 (protein phosphatase methylesterase 1)
- DENR (density regulated re-initiation and release factor)
- CAPZA1 (capping actin protein of muscle Z-line subunit alpha 1)
- SEPTIN7 (septin 7)
- KMT2E (lysine methyltransferase 2E (inactive))
- RB1CC1 (RB1 inducible coiled-coil 1)
- PPP2R5E (protein phosphatase 2 regulatory subunit B'epsilon)
- RAB10 (RAB10, member RAS oncogene family)
- MKI67 (marker of proliferation Ki-67)
- ADAM17 (ADAM metallopeptidase domain 17)
- DDAH1 (dimethylarginine dimethylaminohydrolase 1)
- PHIP (PHIP subunit of CUL4-Ring ligase complex)
- PLCB4 (phospholipase C beta 4)
- HSPA8 (heat shock protein family A (Hsp70) member 8)
- NFAT5 (nuclear factor of activated T cells 5)
- HNRNPA1 (heterogeneous nuclear ribonucleoprotein A1)
- ZFAND3 (zinc finger AN1-type containing 3)
- ZNF638 (zinc finger protein 638)
- NCAPD2 (non-SMC condensin I complex subunit D2)
- KDM7A (lysine demethylase 7A)
- HNRNPA3 (heterogeneous nuclear ribonucleoprotein A3)
- PKM (pyruvate kinase M1/2)
- ANO6 (anoctamin 6)
- EIF4G2 (eukaryotic translation initiation factor 4 gamma 2)
- MORF4L2 (mortality factor 4 like 2)
- PDIA6 (protein disulfide isomerase family A member 6)
- TAX1BP1 (Tax1 binding protein 1)
- ACTR3 (actin related protein 3)
- UACA (uveal autoantigen with coiled-coil domains and ankyrin repeats)
- WAC (WW domain containing adaptor with coiled-coil)
- ARID2 (AT-rich interaction domain 2)
- PPFIA1 (PPFI scaffold protein A1)
- ATP1B3 (ATPase Na+/K+ transporting subunit beta 3)
- MYH9 (myosin heavy chain 9)
- YWHAZ (tyrosine 3-monooxygenase/tryptophan 5-monooxygenase activation protein zeta)
- GPHN (gephyrin)
- IPO7 (importin 7)
- PCM1 (pericentriolar material 1)
- RICTOR (RPTOR independent companion of MTOR complex 2)
- RECQL (RecQ like helicase)
- MED13L (mediator complex subunit 13L)
- ADAR (adenosine deaminase RNA specific)
- DDX5 (DEAD-box helicase 5)
- ZFC3H1 (zinc finger C3H1-type containing)
- TUBA1B (tubulin alpha 1b)
- LRPPRC (leucine rich pentatricopeptide repeat containing)
- TEAD1 (TEA domain transcription factor 1)
- SPAG9 (sperm associated antigen 9)
- UBN2 (ubinuclein 2)
- BBX (BBX high mobility group box domain containing)
- PNN (pinin, desmosome associated protein)
- MNAT1 (MNAT1 component of CDK activating kinase)
- UBC (ubiquitin C)
- WDR45B (WD repeat domain 45B)
- MTPN (myotrophin)
- CCT4 (chaperonin containing TCP1 subunit 4)
- OGA (O-GlcNAcase)
- PRRC2C (proline rich coiled-coil 2C)
- SPIRE1 (spire type actin nucleation factor 1)
- RRM2 (ribonucleotide reductase regulatory subunit M2)
- UBR5 (ubiquitin protein ligase E3 component n-recognin 5)
- ETNK1 (ethanolamine kinase 1)
- SERBP1 (SERPINE1 mRNA binding protein 1)
- GPSM2 (G protein signaling modulator 2)
- PHF20L1 (PHD finger protein 20 like 1)
- CEP192 (centrosomal protein 192)
- ATP5F1B (ATP synthase F1 subunit beta)
- BPNT2 (3'(2'), 5'-bisphosphate nucleotidase 2)
- EXOC6B (exocyst complex component 6B)
- SETD5 (SET domain containing 5)
- ADAM9 (ADAM metallopeptidase domain 9)
